SA-440832
Homo sapiens, Harmonizome dataset LINCS L1000 CMAP Chemical Perturbation Consensus Signatures

Set type: small molecule perturbation
Association: gene-small molecule associations by differential expression of gene following small molecule perturbation
Measurement: gene expression by L1000 assay

Increased expression (2):
- MAP7 (microtubule associated protein 7)
- SLC7A6 (solute carrier family 7 member 6)

Decreased expression (1):
- RNF167 (ring finger protein 167)
